nalbuphine-7177
Homo sapiens, Harmonizome dataset CMAP Signatures of Differentially Expressed Genes for Small Molecules

Set type: small molecule perturbation
Association: gene-small molecule associations by differential expression of gene following small molecule perturbation
Measurement: gene expression by microarray

Increased expression (99):
- ABCA2 (ATP binding cassette subfamily A member 2)
- ACTG2 (actin gamma 2, smooth muscle)
- ADAM10 (ADAM metallopeptidase domain 10)
- ADGRA2 (adhesion G protein-coupled receptor A2)
- AK2 (adenylate kinase 2)
- AKAP7 (A-kinase anchoring protein 7)
- AKAP9 (A-kinase anchoring protein 9)
- ALDH6A1 (aldehyde dehydrogenase 6 family member A1)
- AP4E1 (adaptor related protein complex 4 subunit epsilon 1)
- APBA1 (amyloid beta precursor protein binding family A member 1)
- APBB3 (amyloid beta precursor protein binding family B member 3)
- AQP3 (aquaporin 3 (Gill blood group))
- ARPIN (actin related protein 2/3 complex inhibitor)
- ATXN7L3B (ataxin 7 like 3B)
- BCL3 (BCL3 transcription coactivator)
- BRF2 (BRF2 general transcription factor IIIB subunit)
- C19orf73 (chromosome 19 open reading frame 73)
- CACNA1A (calcium voltage-gated channel subunit alpha1 A)
- CASP3 (caspase 3)
- CD79B (CD79b molecule)
- CDK3 (cyclin dependent kinase 3)
- CFAP69 (cilia and flagella associated protein 69)
- CPPED1 (calcineurin like phosphoesterase domain containing 1)
- CRAT (carnitine O-acetyltransferase)
- CREBZF (CREB/ATF bZIP transcription factor)
- CRKL (CRK like proto-oncogene, adaptor protein)
- CSE1L (chromosome segregation 1 like)
- CYP1A2 (cytochrome P450 family 1 subfamily A member 2)
- DHRS3 (dehydrogenase/reductase 3)
- DNAJB4 (DnaJ heat shock protein family (Hsp40) member B4)
- DSCAM (DS cell adhesion molecule)
- ERAP1 (endoplasmic reticulum aminopeptidase 1)
- ESR1 (estrogen receptor 1)
- ETV7 (ETS variant transcription factor 7)
- FBLN1 (fibulin 1)
- FBXL2 (F-box and leucine rich repeat protein 2)
- FLT4 (fms related receptor tyrosine kinase 4)
- FN1 (fibronectin 1)
- GABPA (GA binding protein transcription factor subunit alpha)
- GSK3A (glycogen synthase kinase 3 alpha)
- H2BC11 (H2B clustered histone 11)
- H2BC4 (H2B clustered histone 4)
- HDAC11 (histone deacetylase 11)
- HEXA (hexosaminidase subunit alpha)
- HFE (homeostatic iron regulator)
- HMGCS1 (3-hydroxy-3-methylglutaryl-CoA synthase 1)
- HP1BP3 (heterochromatin protein 1 binding protein 3)
- IFIT1 (interferon induced protein with tetratricopeptide repeats 1)
- IQCC (IQ motif containing C)
- KMO (kynurenine 3-monooxygenase)
- KRT19P2 (keratin 19 pseudogene 2)
- LOC257152
- MAP3K1 (mitogen-activated protein kinase kinase kinase 1)
- MBD3 (methyl-CpG binding domain protein 3)
- MBNL2 (muscleblind like splicing regulator 2)
- MBNL3 (muscleblind like splicing regulator 3)
- MFN2 (mitofusin 2)
- MSMB (microseminoprotein beta)
- MTCP1 (mature T cell proliferation 1)
- NADK (NAD kinase)
- NEAT1 (nuclear paraspeckle assembly transcript 1)
- NF2 (NF2, moesin-ezrin-radixin like (MERLIN) tumor suppressor)
- OR7E156P (olfactory receptor family 7 subfamily E member 156 pseudogene)
- OVOL2 (ovo like zinc finger 2)
- PCM1 (pericentriolar material 1)
- PLCB1 (phospholipase C beta 1)
- PMFBP1 (polyamine modulated factor 1 binding protein 1)
- POM121L2 (POM121 transmembrane nucleoporin like 2)
- PRDM9 (PR/SET domain 9)
- PTBP3 (polypyrimidine tract binding protein 3)
- QKI (QKI, KH domain containing RNA binding)
- RABGAP1 (RAB GTPase activating protein 1)
- RNF39 (ring finger protein 39)
- RNPEPL1 (arginyl aminopeptidase like 1)
- RPL7 (ribosomal protein L7)
- RTEL1 (regulator of telomere elongation helicase 1)
- RYK (receptor like tyrosine kinase)
- SAP30 (Sin3A associated protein 30)
- SDC2 (syndecan 2)
- SEMA4G (semaphorin 4G)
- SKIL (SKI like proto-oncogene)
- SMC1A (structural maintenance of chromosomes 1A)
- SNX13 (sorting nexin 13)
- SPOCK3 (SPARC (osteonectin), cwcv and kazal like domains proteoglycan 3)
- SPTAN1 (spectrin alpha, non-erythrocytic 1)
- TAB1 (TGF-beta activated kinase 1 (MAP3K7) binding protein 1)
- THBD (thrombomodulin)
- TMC7 (transmembrane channel like 7)
- TMEM120B (transmembrane protein 120B)
- TMT1A (thiol methyltransferase 1A)
- TNFAIP1 (TNF alpha induced protein 1)
- TNFRSF10B (TNF receptor superfamily member 10b)
- TPD52 (tumor protein D52)
- VIPR1 (vasoactive intestinal peptide receptor 1)
- VPS37A (VPS37A subunit of ESCRT-I)
- WSB1 (WD repeat and SOCS box containing 1)
- ZDHHC17 (zDHHC palmitoyltransferase 17)
- ZFP64 (ZFP64 zinc finger protein)
- ZNF675 (zinc finger protein 675)

Decreased expression (97):
- AAAS (aladin WD repeat nucleoporin)
- AP1G2 (adaptor related protein complex 1 subunit gamma 2)
- ARMC7 (armadillo repeat containing 7)
- ATAD5 (ATPase family AAA domain containing 5)
- ATF3 (activating transcription factor 3)
- AXIN1 (axin 1)
- BATF (basic leucine zipper ATF-like transcription factor)
- C21orf91 (chromosome 21 open reading frame 91)
- CEP85 (centrosomal protein 85)
- CHKB (choline kinase beta)
- CNGB3 (cyclic nucleotide gated channel subunit beta 3)
- COL9A2 (collagen type IX alpha 2 chain)
- CTDSP1 (CTD small phosphatase 1)
- CTSK (cathepsin K)
- CWC25 (CWC25 spliceosome associated protein)
- CYBC1 (cytochrome b-245 chaperone 1)
- DDX31 (DEAD-box helicase 31)
- DEAF1 (DEAF1 transcription factor)
- DENND4B (DENN domain containing 4B)
- DGKD (diacylglycerol kinase delta)
- DHX38 (DEAH-box helicase 38)
- DYNC2I1 (dynein 2 intermediate chain 1)
- EAF2 (ELL associated factor 2)
- EHD3 (EH domain containing 3)
- ENTREP3 (endosomal transmembrane epsin interactor 3)
- EPHA2 (EPH receptor A2)
- FBXW7 (F-box and WD repeat domain containing 7)
- FOSL1 (FOS like 1, AP-1 transcription factor subunit)
- FOXJ2 (forkhead box J2)
- FZD2 (frizzled class receptor 2)
- GAREM1 (GRB2 associated regulator of MAPK1 subtype 1)
- GPRC5C (G protein-coupled receptor class C group 5 member C)
- GRWD1 (glutamate rich WD repeat containing 1)
- GTF3C5 (general transcription factor IIIC subunit 5)
- H2AC13 (H2A clustered histone 13)
- HOXC13 (homeobox C13)
- IFT70A (intraflagellar transport 70A)
- IGFBP2 (insulin like growth factor binding protein 2)
- IMPACT (impact RWD domain protein)
- INF2 (inverted formin 2)
- IRF2BP1 (interferon regulatory factor 2 binding protein 1)
- LIMA1 (LIM domain and actin binding 1)
- LOC100272216
- LRP5 (LDL receptor related protein 5)
- LRRC49 (leucine rich repeat containing 49)
- LY6D (lymphocyte antigen 6 family member D)
- MAFB (MAF bZIP transcription factor B)
- MAMLD1 (mastermind like domain containing 1)
- MANBA (mannosidase beta)
- MAP3K20 (mitogen-activated protein kinase kinase kinase 20)
- MDC1 (mediator of DNA damage checkpoint 1)
- MED24 (mediator complex subunit 24)
- MORC3 (MORC family CW-type zinc finger 3)
- MTR (5-methyltetrahydrofolate-homocysteine methyltransferase)
- MXD3 (MAX dimerization protein 3)
- NCAM2 (neural cell adhesion molecule 2)
- NDRG1 (N-myc downstream regulated 1)
- NOL6 (nucleolar protein 6)
- PALS2 (protein associated with LIN7 2, MAGUK p55 family member)
- PISD (phosphatidylserine decarboxylase)
- PLA2G15 (phospholipase A2 group XV)
- POR (cytochrome p450 oxidoreductase)
- PSTPIP2 (proline-serine-threonine phosphatase interacting protein 2)
- PTTG3P (pituitary tumor-transforming 3, pseudogene)
- RAPGEFL1 (Rap guanine nucleotide exchange factor like 1)
- RHPN1-AS1 (RHPN1 antisense RNA 1)
- RNF123 (ring finger protein 123)
- RNF31 (ring finger protein 31)
- RUFY2 (RUN and FYVE domain containing 2)
- SAV1 (salvador family WW domain containing protein 1)
- SLC25A23 (solute carrier family 25 member 23)
- SLC26A6 (solute carrier family 26 member 6)
- SLC29A2 (solute carrier family 29 member 2)
- SLC35C1 (solute carrier family 35 member C1)
- SMARCAL1 (SNF2 related chromatin remodeling annealing helicase 1)
- SMG1 (SMG1 nonsense mediated mRNA decay associated PI3K related kinase)
- SNHG3 (small nucleolar RNA host gene 3)
- STARD13 (StAR related lipid transfer domain containing 13)
- STRN4 (striatin 4)
- TESK1 (testis associated actin remodelling kinase 1)
- THBS3 (thrombospondin 3)
- THOP1 (thimet oligopeptidase 1)
- TLN1 (talin 1)
- TMEM127 (transmembrane protein 127)
- TMEM254 (transmembrane protein 254)
- TNS2 (tensin 2)
- TRAIP (TRAF interacting protein)
- TRAPPC14 (trafficking protein particle complex subunit 14)
- UBIAD1 (UbiA prenyltransferase domain containing 1)
- UBXN6 (UBX domain protein 6)
- USP36 (ubiquitin specific peptidase 36)
- VAV1 (vav guanine nucleotide exchange factor 1)
- ZBED1 (zinc finger BED-type containing 1)
- ZBTB48 (zinc finger and BTB domain containing 48)
- ZDHHC18 (zDHHC palmitoyltransferase 18)
- ZNF219 (zinc finger protein 219)
- ZNF813 (zinc finger protein 813)
